Organism: Rattus norvegicus
Source: Enrichr library DrugMatrix
Set type: genes differentially expressed in rat or human cells and tissues after a compound
Resource: https://ntp.niehs.nih.gov/drugmatrix/

Up-regulated or higher (283):
Acd, Acsl4, Acy1, Adh1c, Adprs, Ammecr1l, Anpep, Ap1ar, Ap2m1, Arfgap3, Arl8a, Arl8b, Armc10, Armcx3, Arv1, Asns, Atf3, Atg101, Atp5mc1, Atp6ap2, Atp6v0b, Atp6v1a, Atp6v1c1, Atp6v1f, Atp6v1h,
B4galt1, Bri3, Btf3, Btg3, Bzw1, C17h6orf62-ps1, C1qbp, C9h2orf69, Canx, Carhsp1, Casp4, Casp7, Cc2d1b, Ccdc47, Ccdc86, Ccn2, Ccng1, Cd44, Cd63, Cdkn1a, Cdv3l1, Cert1, Chac1, Chchd4, Cisd1,
Cmss1, Cnn3, Cnppd1, Commd6, Commd8, Commd9, Comt, Copa, Coprs, Cox5a, Cox6a2, Cstb, Cth, Ctsd, Ctsl, Cuta, Cycs, Cyp51, Ddi2, Degs1, Dennd5a, Dgat2, Dnajb9, Dnase2b, Dohh,
Dot1l, Dpp7, Dsp, Eif2s1, Eif2s2, Eif3g, Eif4ebp1, Eif4g2, Eif5, Emc10, Enc1, Erlin1, Esam, Etf1, Fads1, Fads3, Fasn, Fbxo6, Fen1, Fkbp1a, Fosl1, Fth1, G0s2, Gabarap, Gadd45a,
Gar1, Gars1, Gc, Gdf15, Gdi2, Gem, Get4, Glmp, Gpat4, Gpnmb, Grhpr, Grn, Gspt1, Gstp1, Gtpbp2, Hadhb, Hbp1, Hbs1l, Herpud1, Hexa, Hmox1, Hsd3b7, Hspa5, Hspb8, Iars1,
Idi1, Ifrd1, Ifrd2, Ipo4, Ipo7, Isg20l1, Jtb, Kcna2, Klc1, Klf4, Kmt5a, Lamtor1, Lamtor3, Lars1, Lcn2, Ldha, Lgals3, Litaf, Lmbrd1, LOC100912041, Ltap1, Lypla2, Maml3, Manba, Map2k1,
Mapk6, Mat2b, Mgmt, Mknk1, Msmo1, Mthfd2, Mvd, Myadm, Myh9, Ndrg1, Neu1, Nifk, Ninj1, Nme6, Nop53, Npc2, Npm1, Ntmt1, Nudt21, Nupr1, Nxt1, Osbp, Oser1, P2ry2, P4hb,
Pacc1, Pcbp1, Pdia3, Pdrg1, Pecr, Pelo, Pgam1, Pip4p1, Pitpnb, Pitrm1, Plekhb2, Plin3, Plk2, Plpp5, Pmvk, Pnpla2, Pnrc2, Pole4, Ppif, Ppm1a, Ppp1r15a, Ppp2r1b, Psat1, Psme3, Psph,
Ptpn11, Pttg1ip, Pum3, Rab24, Rab5a, Rab5if, Rab6a, Rack1, Rad23b, RGD1561181, RGD1563521, RGD1565157, Rheb, Rnasek, Rnf185, Rnh1, Rpl10, Rpl10a, Rpl12, Rpl6, Rps10, Rps19, Rps20, Rps3a, Rps6,
Rsad2, Sars1, Sc5d, Sec22b, Secisbp2l, Serp1, Shmt2, Skap2, Slc25a33, Slc38a2, Slc3a2, Slc48a1, Slc7a1, Slc7a5, Snx5, Spcs3, Spns1, Srm, Ssx2ip, Stbd1, Stk10, Stmn1, Sub1, Tceal9, Tcp11l2,
Tecpr1, Tfrc, Timm10, Timm8a1, Tmbim6, Tmem147, Tmem254, Tmem256, Tollip, Tpm4, Tpp1, Tprg1l, Trappc2l, Trir, Txndc12, Uap1l1, Ube2b, Ube2g2, Uso1, Vdac2, Vegfb, Vps11, Wars1, Wbp2, Wdr12,
Xylb, Yae1, Yars1, Ybx1, Ybx3, Zfp142, Zfp36l2, Zwint

Down-regulated or lower (317):
Mkln1, Flna, Tspan3, Atp5f1c, Clu, Immt, Pnp, Cyp2f4, Usp5, Atp5f1a, Ptpn21, Atp5mf, LOC100910973, Ldhal1, Cav1, Cyp3a18, Akr1a1, Vtn, Agt, Prps1, Pah, Diaph1, Pon1, Mif, Acta2,
Rbbp7, Pigr, Apoa1, Tubb4b, Adtrp, Ndufaf8, Gnb1, Cyp26b1, Asgr1, Lman1, Serpina10, Pgrmc1, Sqor, Cpb2, Psma4, Dus1l, Psme2, Gpx2, Ubl3, Map2k5, Echdc2, LOC685548, Gldc, Psme1, Ebpl,
Ugt2b15, Slc40a1, Alad, Tacr1, Decr1, Vps9d1, Khk, Eef1b2, Akr7a3, Apcs, Slc16a3, Cyp2c6, Pkdcc, Cxxc5, Itih4, Sec11a, Nfe2l2, Slc22a18, Rarres2, Rbp1, Psmb3, Psmc2, Serpina3m, Fetub, Rbis,
Txn1, Csrp1, Stap2, Dynll1, Itm2c, Bkgd, Slc4a4, Calm3, Nedd4, Nipsnap1, Serpina3n, Cyp1a2, Gbe1, Fcgrt, Slc39a4, Hp, Acta1, Apoc1, Tst, Lsr, Adi1, Hsbp1, St3gal6, Pdlim1, Tcp1,
Snw1, Auh, Dhrs1, Pnrc1, RGD1564906, Psmb4, Yipf1, Rpl32, Ndufa3, Psma1, Mrfap1, Apoe, Hmgn3, Pxmp2, Smad5, Baat, Mrpl18, Isca2, Hsd17b6, Adora3, Wfdc2, Glyatl2, Gstt3, Nipsnap3a, Aldh3a2,
Wbp1l, Arl6ip5, Stmp1, Mrps12, C4bpb, Bsg, Irf1, Ugdh, Pfdn5, Gsta2, Nme2, Mgst1, Serpinb9, Selenow, Agrn, Naxe, Mrpl32, Ppfibp1, Pabir1, Psme4, Psmb10, Nedd8, Ptgr1, UGT1A6, Sdhb,
Spp2, Ndufb5, Pck1, Selenbp1, Acad8, Avpr1a, Sult1a1, Depp1, Ppdpf, Pdlim5, Mpnd, Anp32a, Cyp2c22, Selenop, Tmem205, Nme3, Msrb1, Sar1b, Esd, LOC120101643, Park7, Selenof, Acadm, Urah, Churc1,
Proc, Hspa8, Mxd4, Mrpl16, Tmem176a, Ndufa5, Tram1, C3, Uqcrc2, Psma2, Tsen34, Anapc5, Cfi, Bola1, Atp5f1d, Acadl, Apoa2, Havcr1, Stard10, Urod, Fgb, Ndufb7, Tagln2, Cideb, Upb1,
Dnpep, Hadh, Tgm2, Acaa2, Serpina3c, Pbld1, C4bpa, Pgap6, Rida, Cxcl1, Gda, Uqcrh, Pkp2, Ca3, Mrps33, Rab11a, Cldn3, Sod1, Rhoc, Gstm1, Gsta3, Sptbn1, Hspe1, Ube2l6, Glul, Cdh1,
HSD3B, Itih3, F10, Tpt1, Fabp1, Arhgap8, Cidea, Pts, Ilk, Ttn, Prdx4, Bcap31, Lyplal1, Tmem14c, C9, Ndufb8, Orm1, Cyp2e1, Ang, Acadvl, Rpl35a, Rnase4, Hmga2, S100a16, Cnp,
Ndufb11, Rps11, Cyb5a, Tmem223, Tes, Epcam, Slc22a1, Tmed9, Cxcl9, Mrpl28, RT1-Da, Mrps16, Psma6, Ephx1, Prdx2, Cr1l, Ndufb10, LOC100125365, Plg, Ehd1, Gclc, Mtmr11, Serping1, Son, Mtarc2,
Mgat1, Nrep, Azgp1, S100a10, Sh3bgr, Cyp3a23-3a1, Kdelr1, Bnip3l, Dram2, Popdc2, Atp5mc3, Cox7b, Cops9, Tm4sf4, Fabp7, Irf7, Trap1, Pyroxd2, Cxcl11, Prdx1, Abcb6, Clcc1, Gamt, Dpp4, Psmd13,
Cd302, Cp, Fam162a, Lcat, Tagln, Srd5a1, Osgin1, Atp5po, Ugp2, Hrg, Vmp1, Psmb7, Mpc1, Abcb11, Dio3, Mal2

Set: Doxepin-132 uM in DMSO-Rat-Primary rat hepatocytes-0.67d
